CRCGN009_HEPG2_24H:J05
Homo sapiens, Harmonizome dataset Carcinogenome Chemical Perturbation Carcinogenicity Signatures

1-[2,2-dichloro-1-(4-ethylphenyl)ethyl]-4-ethylbenzene 1.29 um perturbation at 24 h in HEPG2 (Carcinogenome)

Set type: small molecule perturbation
Association: gene-small molecule perturbation associations by differential expression of gene following small molecule perturbation
Measurement: gene expression by L1000 assay

Increased expression (16):
MINDY1, IKBKE, ABCC5, CARMIL1, INPP4B, RAB11FIP1, CYCS, P4HTM, CHN1, ATP11B, TIAM1, MAPKAPK5, SATB1, PLCB3, EGF, TGFBR2

Decreased expression (25):
LDHD CASP7 CCNB1 SLC7A5 COG7 HSD17B11 IDH1 TARBP1 KDM3A HERPUD1 MAP4K4 TLR4 MAPK13 CCNB2 WASHC4 ZMIZ1 ST6GALNAC2 YME1L1 GNAS SLC35F2 NSDHL NR2F6 HMGCS1 CRELD2 HMG20B
